Compound: harman
Species: Homo sapiens
Database: DSigDB
Evidence: expression signature from Connectivity Map microarrays

Down in HL60 cells (1):
- TAF15 (TATA-box binding protein associated factor 15)

Up in HL60 cells (1):
ABCA1
